Ibuprofen
Homo sapiens, Enrichr library LINCS L1000 Chem Pert Consensus Sigs

Set type: genes differentially expressed after treatment with a drug or compound
Resource: https://maayanlab.cloud/sigcom-lincs/#/Download

Up-regulated or higher (247):
ABCA8, ABCB1, ACAT2, ACTA2, ADA, ADAMTS5, ADH1B, ADM, AK4, AKAP12, ALAD, ALDH1A1, ALDH7A1, ANP32B, ANPEP, AP1S2, APOD, ATP5MC2, AZIN1, B4GAT1, BAG2, BCL2A1, BPIFA1, BSPRY, C5AR1,
CADPS2, CASP7, CBFB, CBR3, CBX6, CCNF, CD36, CD52, CD9, CDC20, CDK9, CES1, CHL1, CHMP6, CLDN10, CLEC11A, COLEC12, CPT1A, CRABP2, CREB3L1, CTSZ, CX3CL1, CXCL12, CXCL6, CXCL8,
CYB5R2, CYP1B1, DCXR, DEFB1, DKK1, DLD, DLST, DNTT, DPEP1, DPYD, DUSP22, DUSP6, EEF1D, EFEMP2, EFHD1, EGR3, EIF2S3, EIF3G, EIF4B, EIF5A, EMX2, ESR1, FABP4, FGFR1, FHL1,
FLT3, FMO2, FOXC1, FTO, GALNT6, GAPDH, GAS1, GID8, GLUL, GMDS, GOLGA8A, GOLT1B, GREM1, GTPBP8, HIPK3, HLA-B, HLA-DRB1, HMGB2, HOXB2, HOXC10, HOXC4, HOXC6, HTR2B, IARS2, IFI44,
IFITM3, IFRD2, IGFBP2, IGFBP4, IGFBP5, IKBKE, IL17RB, IMPDH2, IRX5, ISG20, ITPKB, KCND3, KLF10, KLF2, KLF6, KRT19, KRT5, LAMA4, LAPTM5, LDB2, LHFPL6, LSM8, LTF, LY6D, MAL,
MAN1A1, MCOLN1, MDK, MFAP5, MGP, MMD, MMP12, MMP3, MOXD1, MTA1, MYLK, NBN, NFYB, NID1, NIP7, NPTN, NR2F1, NRN1, NUDT21, NUDT9, NUSAP1, OAS1, OAS2, OXTR, PABPC4,
PALMD, PBX1, PCCA, PDCD4, PDE4B, PDE8B, PEG3, PEX11A, PGAM1, PHLDA1, PLIN1, PLIN2, PLSCR4, POSTN, PPP6C, PRKAR2B, PRKD3, PROM1, PRPF4, PRR7, PTGIS, RAB14, RARRES1, RBBP4, RBM3,
RBP1, RCN1, REG3A, RGS4, RHOBTB3, RNPS1, RPL36, RPL36AL, S100A7, SASH3, SCAF11, SDC2, SELENOP, SEMA3C, SEMA5A, SERPINA3, SERPINF1, SESN1, SFRP1, SLC1A1, SLC2A3, SLC35E3, SLC5A6, SLC9D1, SMAD1,
SMAGP, SNAP25, SORBS1, SPRR2B, SPRR3, SRPX2, SS18, STATH, STK10, STT3A, SVEP1, TAGLN, TCL1A, TFAP2C, TFF1, TFF3, TFPI2, TGFBR3, THAP11, THBS1, THBS2, TLR4, TMEM268, TMEM47, TMT1A,
TNFRSF11B, TNFSF13, TPBG, TPM2, TPM4, TREM1, TRIM22, TRPS1, TWIST1, TXNDC9, TXNIP, VCAN, VPREB3, VSNL1, VTI1B, WIF1, WT1, XPO7, YIPF5, ZEB2, ZMAT3, ZSCAN18

Down-regulated or lower (246):
ABCC3, ABCG1, ABLIM3, ACKR3, ACTA1, ACTC1, ADGRF5, AKR1B10, AKR1C1, AKR1C2, AKR1C3, AKR7A2, ANKRD27, ANO10, ANOS1, ANXA3, APMAP, ARG1, ARHGAP29, ARMCX2, ARNT2, ASNS, BICD1, BMP2, BTBD3,
C1QB, C4BPA, CARD10, CASP10, CAV1, CCL20, CD40, CD55, CD69, CDA, CDH1, CDR2L, CEACAM6, CEACAM8, CETN2, CHAC1, CHI3L1, CKM, CLDN4, CLEC5A, CLGN, CNPY3, COL7A1, COL9A2, CP,
CPS1, CREB3L2, CRP, CTSV, CXCL10, CXCL13, CXCL2, CXCL3, CXCL9, CYCS, CYP4F3, DACH1, DCLK1, DEFA4, DGCR2, DNAJA3, DNAJB6, DOCK9, DYNC1H1, DYSF, EFNA1, EIF1AY, ELOVL4, ENOPH1, EPHA3,
EPX, ERBIN, EXT1, EZR, F2RL1, FEM1B, FGFR3, FN1, FOLR1, FRZB, FSD1, FZD5, GABRE, GALC, GALNT3, GALNT7, GLO1, GNA11, GPRC5A, GRIA2, HABP2, HHEX, HLA-DQA1, HPGD, HSPA1A,
HSPA6, HSPB8, HSPG2, HTATIP2, ID1, IFT57, IGF2BP3, IKZF1, IL18, IL32, ITGA3, ITGB1, ITGB4, ITPR3, JCHAIN, JUP, KAZN, KDM5D, KIDINS220, KIF5B, KIF5C, KLF5, KLK2, KLK3, KLK5,
KRT81, L1CAM, LEPROTL1, LGALS4, LGR4, LGR5, LIMCH1, LIMK2, LMO3, LPCAT1, MAOA, MAP7, MECOM, MEST, MGRN1, MICALL2, MID1, MLPH, MMP9, MS4A3, MSLN, MTCL1, MTUS1, MYO6, MYOF,
NAV2, NEFH, NFATC3, NFE2L3, NKX2-1, NNMT, NOTCH1, NRCAM, NSFL1C, NUPR1, NVL, NXN, ODC1, OGDH, OLFM4, ORC1, ORM1, OSBPL3, OTULINL, P2RY13, P3H2, PCNA, PCSK6, PHLDA2, PIGB,
PLA2G4C, PLEKHM1, PLXND1, PMM2, PON3, PPL, PRG2, PRPS1, PXN, PYGB, RBCK1, RNASE3, RND3, RNF34, RPS4Y1, RPS6KA5, RRBP1, RTN1, RTN2, RYBP, S100P, SCGB1A1, SCGB1D2, SCGB2A1, SDC1,
SERPINB5, SFTPB, SLC14A1, SLC30A1, SLC33A1, SLC38A1, SLC39A14, SLC6A3, SLCO3A1, SLPI, SNAI2, SOD2, SOX9, SPP1, SRGN, ST18, STAM, STC2, STK39, STX3, SULT1C2, TACSTD2, TDP2, TFAP2A, TGFBI,
TGM2, TIAM1, TMEM41B, TMSB15A, TNFRSF12A, TNNT1, TPPP3, TPSAB1, TPSB2, TRAPPC3, TRIB3, TSPAN4, TSPAN7, TSPAN8, TTN, TUBA4A, TUFT1, UBR4, UGDH, VEGFA, ZDHHC11
